# BRD-K05396879_15-delta prostaglandin J2_A375_6.0_h_10.0_um

Organism: Homo sapiens
Source: Harmonizome dataset LINCS L1000 CMAP Signatures of Differentially Expressed Genes for Small Molecules
Set type: small molecule perturbation
Association: gene-small molecule associations by differential expression of gene following small molecule perturbation
Measurement: gene expression by L1000 assay

Increased expression (54):
1060P11.3, ABCC4, ADRB2, APOC1, ASNS, ATF3, ATP2B1, BAG3, CD52, CDKN1A, CHIC2, CLDN3, CLU, COL11A1, COL1A1, CTSZ, DHRS2, EIF1AY, EIF5A, FAS, FTH1, FXYD6, GCLC, GCLM, H2BC8,
HMOX1, HPSE, HSPA1A, HSPA6, IGFBP2, IL7R, JUN, KCNMA1, KDM6B, LBH, ME1, MMP1, MT1M, PAPSS2, PEG3, PMAIP1, PSAP, PTN, S100A8, SCG5, SLC7A11, SPON1, SRC, SRGN, TMEM176B,
TXNIP, TXNRD1, UCHL1, ZFP36

Decreased expression (64):
A2M, ALDH1A3, AURKB, BTBD3, CAV1, CCNB1, CCND1, CD59, CDC20, CDC25B, CHGB, CNDP2, CXCL14, DAG1, DLD, EDNRB, ERBB3, FABP4, FABP5, FAM3C, GNAI2, HEY1, HOXA5, IER3, IFIT1,
IGF1R, IGFBP3, ISG15, ITGA6, JADE2, KIF20A, KIF2C, KPNA2, LAMB1, LRRC17, MAGEA3, MAGEA6, MCAM, MGP, MYH10, NR2F6, NRN1, PEG10, PLAT, PLK1, PLN, PLP1, PLS3, PNMA2, PODXL,
PPARG, PRSS23, PTTG1, RGS5, RNF128, SEC14L1, SPARC, STOM, TGM2, TIPARP, TOP2A, TSPAN8, TUBB4B, ZCCHC24
